Organism: Homo sapiens
Source: Harmonizome dataset CMAP Signatures of Differentially Expressed Genes for Small Molecules
Set type: small molecule perturbation
Association: gene-small molecule associations by differential expression of gene following small molecule perturbation
Measurement: gene expression by microarray

Increased expression (100):
MKNK2 CWC25 SNAP23 SH3BGR UNKL AHSA1 RSRC2 HSPA8 APP MAP1B HSP90AB1 SLC7A11 DNAJB4 MBOAT7 GRB10 ZNF227 HSPA1A HSPA4L CCSER2 SEL1L MSX1 HSPA5 HSPH1 DNAJA1 CSRP2
HSP90AA1 KLK6 ZC3HAV1 SLBP DNAJB1 ABHD4 PPME1 MED1 LDLR TXNIP CHORDC1 CASP7 AZI2 TSPYL4 FGFR2 ALOX12P2 CHPF2 HSPA6 DDIT4 SLC5A3 HIKESHI UBC CCNG2 AKR1C3 HSPA13
MON1B UBE2B RABGGTB NDRG4 HERPUD1 PAM PRNP MAP4 ATXN1 SERPINH1 BAG2 HMOX1 CAP2 SPR SYNM INO80B CLK1 TES P4HA2 DHRS2 GNPTAB AP1S1 SDF2L1 LPIN1 UBB
OPA1 PCK2 MLLT11 CACYBP TSC22D1 ZNF14 GTF3C2 ST13 BIN1 SGK1 STIP1 ARMC8 RBM23 ZNF430 PIAS1 CDKL3 SEC24D MRPL18 CREBZF ZNF43 ZNF165 MOCS2 SUPT20H EFHD1 PRKD2

Decreased expression (100):
- CAMLG (calcium modulating ligand)
- CDC7 (cell division cycle 7)
- PPCS (phosphopantothenoylcysteine synthetase)
- ENTPD6 (ectonucleoside triphosphate diphosphohydrolase 6)
- ALG6 (ALG6 alpha-1,3-glucosyltransferase)
- C1orf174 (chromosome 1 open reading frame 174)
- SYTL2 (synaptotagmin like 2)
- AACS (acetoacetyl-CoA synthetase)
- WASHC5 (WASH complex subunit 5)
- CTPS1 (CTP synthase 1)
- KMT5A (lysine methyltransferase 5A)
- WDR46 (WD repeat domain 46)
- MCM10 (minichromosome maintenance 10 replication initiation factor)
- BRINP3 (BMP/retinoic acid inducible neural specific 3)
- ZNRD2 (zinc ribbon domain containing 2)
- ADGRA3 (adhesion G protein-coupled receptor A3)
- PIEZO1 (piezo type mechanosensitive ion channel component 1 (Er blood group))
- HLTF (helicase like transcription factor)
- TTC31 (tetratricopeptide repeat domain 31)
- AIRIM (AFG2 interacting ribosome maturation factor)
- ACYP1 (acylphosphatase 1)
- H1-10 (H1.10 linker histone)
- HIRA (histone cell cycle regulator)
- NABP2 (nucleic acid binding protein 2)
- HECTD3 (HECT domain E3 ubiquitin protein ligase 3)
- ZNF721 (zinc finger protein 721)
- POLR1E (RNA polymerase I subunit E)
- GLMN (glomulin)
- TCEAL1 (transcription elongation factor A like 1)
- MYC (MYC proto-oncogene, bHLH transcription factor)
- SCO2 (synthesis of cytochrome C oxidase 2)
- MTX2 (metaxin 2)
- TBC1D31 (TBC1 domain family member 31)
- FNBP1L (formin binding protein 1 like)
- OSBPL9 (oxysterol binding protein like 9)
- PWP2 (PWP2 small subunit processome component)
- RGS16 (regulator of G protein signaling 16)
- CCP110 (centriolar coiled-coil protein 110)
- TMEM109 (transmembrane protein 109)
- FBXL12 (F-box and leucine rich repeat protein 12)
- MPDU1 (mannose-P-dolichol utilization defect 1)
- GABPB1-IT1 (GABPB1 intronic transcript)
- TCIRG1 (T cell immune regulator 1, ATPase H+ transporting V0 subunit a3)
- DTYMK (deoxythymidylate kinase)
- AP1G2 (adaptor related protein complex 1 subunit gamma 2)
- ESRP2 (epithelial splicing regulatory protein 2)
- AIDA (axin interactor, dorsalization associated)
- AFG3L2 (AFG3 like matrix AAA peptidase subunit 2)
- MAK16 (MAK16 homolog)
- ST3GAL1 (ST3 beta-galactoside alpha-2,3-sialyltransferase 1)
- CBR3 (carbonyl reductase 3)
- IRX5 (iroquois homeobox 5)
- APIP (APAF1 interacting protein)
- CRIPT (CXXC repeat containing interactor of PDZ3 domain)
- TACC3 (transforming acidic coiled-coil containing protein 3)
- BYSL (bystin like)
- SRSF4 (serine and arginine rich splicing factor 4)
- CSTF3 (cleavage stimulation factor subunit 3)
- LRFN4 (leucine rich repeat and fibronectin type III domain containing 4)
- MOCS3 (molybdenum cofactor synthesis 3)
- ARHGAP12 (Rho GTPase activating protein 12)
- SLC30A1 (solute carrier family 30 member 1)
- TMOD3 (tropomodulin 3)
- DTWD1 (DTW motif tRNA-uridine aminocarboxypropyltransferase 1)
- PALB2 (partner and localizer of BRCA2)
- GAR1 (GAR1 ribonucleoprotein)
- ESYT1 (extended synaptotagmin 1)
- ZMIZ1 (zinc finger MIZ-type containing 1)
- PMS1 (PMS1 homolog 1, mismatch repair system component)
- DHX57 (DExH-box helicase 57)
- MRGBP (MRG domain binding protein)
- FOXC1 (forkhead box C1)
- RBM14 (RNA binding motif protein 14)
- BATF (basic leucine zipper ATF-like transcription factor)
- EFNA1 (ephrin A1)
- DDX31 (DEAD-box helicase 31)
- DRAP1 (DR1 associated protein 1)
- NAA15 (N-alpha-acetyltransferase 15, NatA auxiliary subunit)
- TOPORS (TOP1 binding arginine/serine rich protein, E3 ubiquitin ligase)
- RRS1 (regulator of ribosome synthesis 1)
- GAA (alpha glucosidase)
- SLC50A1 (solute carrier family 50 member 1)
- STT3A (STT3 oligosaccharyltransferase complex catalytic subunit A)
- KPNA4 (karyopherin subunit alpha 4)
- NEIL3 (nei like DNA glycosylase 3)
- HELZ (helicase with zinc finger)
- YARS2 (tyrosyl-tRNA synthetase 2)
- ANKRD36B (ankyrin repeat domain 36B)
- SRSF6 (serine and arginine rich splicing factor 6)
- RARS1 (arginyl-tRNA synthetase 1)
- SREBF1 (sterol regulatory element binding transcription factor 1)
- PSME2 (proteasome activator subunit 2)
- NPY1R (neuropeptide Y receptor Y1)
- RPS21 (ribosomal protein S21)
- LSM2 (LSM2 homolog, U6 small nuclear RNA and mRNA degradation associated)
- EGR3 (early growth response 3)
- ARPC3 (actin related protein 2/3 complex subunit 3)
- PRR15L (proline rich 15 like)
- FAM86B1 (family with sequence similarity 86 member B1 (gene/pseudogene))
- ID1 (inhibitor of DNA binding 1)

Gene list: alvespimycin-1051
